Signature: SOTRASTAURIN
Species: Homo sapiens
Database: PTMsigDB
Category: sites that change under a drug in P100 assays

Proteins with sites that go up (81):
- PPP1R14B (protein phosphatase 1 regulatory inhibitor subunit 14B): T143 up
- RAI14 (retinoic acid induced 14): S419 up
- MICALL1 (MICAL like 1): S644 up
- SIN3A (SIN3 transcription regulator family member A): S860 up
- SRSF4 (serine and arginine rich splicing factor 4): S448 up
- PUM1 (pumilio RNA binding family member 1): S209 up
- ANAPC1 (anaphase promoting complex subunit 1): S688 up
- MEX3D (mex-3 RNA binding family member D): S514 up
- BRD4 (bromodomain containing 4): S1051 up
- PAK2 (p21 (RAC1) activated kinase 2): S141 up
- NUP214 (nucleoporin 214): T437 up
- ZNF318 (zinc finger protein 318): S1896 up
- CEP170 (centrosomal protein 170): S359 up
- AKAP12 (A-kinase anchoring protein 12): S1328 up
- MLF2 (myeloid leukemia factor 2): S238 up
- CCDC8 (coiled-coil domain containing 8 subunit of 3M complex): S142 up
- HP1BP3 (heterochromatin protein 1 binding protein 3): S465 up
- ASCC2 (activating signal cointegrator 1 complex subunit 2): S713 up
- CAMKK2 (calcium/calmodulin dependent protein kinase kinase 2): S511 up
- GSK3A (glycogen synthase kinase 3 alpha): Y279 up
- MAP1B (microtubule associated protein 1B): S1797 up
- NCOA5 (nuclear receptor coactivator 5): S126 up
- ARHGAP35 (Rho GTPase activating protein 35): S589 up
- H1-3 (H1.3 linker histone, cluster member): T147 up
- NUCLEOLIN (nucleolin multifunctional protein): S67 up; T121 up
- SPTBN1 (spectrin beta, non-erythrocytic 1): S2169 up
- GFPT1 (glutamine--fructose-6-phosphate transaminase 1): S261 up
- SLAIN2 (SLAIN family member 2): S366 up
- CFL1 (cofilin 1): S3 up
- ROCK2 (Rho associated coiled-coil containing protein kinase 2): S1361 up
- TRA2A (transformer 2 alpha homolog): T202 up
- ARHGEF7 (Rho guanine nucleotide exchange factor 7): S694 up
- NPM1 (nucleophosmin 1): S254 up
- RANBP2 (RAN binding protein 2): S1509 up
- TNS1 (tensin 1): S915 up
- RTKN (rhotekin): S106 up
- CHD4 (chromodomain helicase DNA binding protein 4): S1535 up
- CLK2 (CDC like kinase 2): S142 up
- WDR62 (WD repeat domain 62): S1123 up
- CHAMP1 (chromosome alignment maintaining phosphoprotein 1): S436 up
- ZYX (zyxin): S281 up
- TTC28 (tetratricopeptide repeat domain 28): S2108 up
- ILF3 (interleukin enhancer binding factor 3): S382 up
- CENPC (centromere protein C): T130 up
- SF1 (splicing factor 1): S80 up; S82 up
- WDR44 (WD repeat domain 44): T219 up
- SSRP1 (structure specific recognition protein 1): Y441 up
- CDK2 (cyclin dependent kinase 2): Y15 up
- BBX (BBX high mobility group box domain containing): S844 up
- MTSS2 (MTSS I-BAR domain containing 2): S274 up
- BIN1 (bridging integrator 1): S331 up
- RNPS1 (RNA binding protein with serine rich domain 1): S266 up
- RBM15 (RNA binding motif protein 15): S292 up
- BAD (BCL2 associated agonist of cell death): S99 up
- CPEB2 (cytoplasmic polyadenylation element binding protein 2): S89 up
- NOL7 (nucleolar protein 7): S133 up
- TAB2 (TGF-beta activated kinase 1 (MAP3K7) binding protein 2): S450 up
- ENSA (endosulfine alpha): S83 up
- ARHGEF12 (Rho guanine nucleotide exchange factor 12): T736 up
- MAGED2 (MAGE family member D2): S206 up
- PFKFB2 (6-phosphofructo-2-kinase/fructose-2,6-biphosphatase 2): S466 up
- FLNA (filamin A): S1533 up
- BCLAF1 (BCL2 associated transcription factor 1): S268 up
- SH3KBP1 (SH3 domain containing kinase binding protein 1): S230 up
- MTFR1 (mitochondrial fission regulator 1): S119 up
- HUWE1 (HECT, UBA and WWE domain containing E3 ubiquitin protein ligase 1): S3555 up
- EIF4G1 (eukaryotic translation initiation factor 4 gamma 1): S1145 up
- PTK2 (protein tyrosine kinase 2): S910 up
- CARHSP1 (calcium regulated heat stable protein 1): S30 up
- KAT7 (lysine acetyltransferase 7): T88 up
- CDK3 (cyclin dependent kinase 3): Y15 up
- COPB2 (coat protein complex I subunit beta 2): S859 up
- STAU2 (staufen double-stranded RNA binding protein 2): S492 up
- DDX46 (DEAD-box helicase 46): S804 up
- PHC3 (polyhomeotic homolog 3): S842 up
- LMNB1 (lamin B1): T20 up
- RPLP1 (ribosomal protein lateral stalk subunit P1): S104 up
- SNRPA (small nuclear ribonucleoprotein polypeptide A): T131 up
- GTF2F1 (general transcription factor IIF subunit 1): T389 up
- CD2AP (CD2 associated protein): S458 up
- FRMD4A (FERM domain containing 4A): S694 up

Proteins with sites that go down (70):
- AHNAK (AHNAK nucleoprotein): S3412 down; S559 down
- AKIRIN2 (akirin 2): S21 down
- BYSL (bystin like): S167 down
- BZW2 (basic leucine zipper and W2 domains 2): S412 down; S414 down
- CANX (calnexin): S583 down
- CCNL1 (cyclin L1): S374 down
- CDK1 (cyclin dependent kinase 1): Y15 down
- CDK12 (cyclin dependent kinase 12): S681 down
- CEP128 (centrosomal protein 128): S1008 down
- CNOT12 (CCR4-NOT transcription complex subunit 12): S498 down
- CTNNA1 (catenin alpha 1): S641 down
- CTTNBP2NL (CTTNBP2 N-terminal like): S568 down
- CUL4B (cullin 4B): T49 down
- DPYSL2 (dihydropyrimidinase like 2): T509 down
- DYNC1I2 (dynein cytoplasmic 1 intermediate chain 2): S81 down
- EHD2 (EH domain containing 2): S468 down
- FAM117A (family with sequence similarity 117 member A): S145 down
- GBF1 (golgi brefeldin A resistant guanine nucleotide exchange factor 1): S1780 down
- HNRNPU (heterogeneous nuclear ribonucleoprotein U): S271 down
- KTN1 (kinectin 1): S75 down
- LARP1B (La ribonucleoprotein 1B): S60 down
- LRRC47 (leucine rich repeat containing 47): S431 down
- LRRFIP1 (LRR binding FLII interacting protein 1): S120 down
- LRRFIP2 (LRR binding FLII interacting protein 2): S328 down
- LUC7L2 (LUC7 like 2, pre-mRNA splicing factor): S347 down
- MAP1A (microtubule associated protein 1A): T1957 down
- MAP2 (microtubule associated protein 2): S1534 down
- MAPRE3 (microtubule associated protein RP/EB family member 3): S162 down
- MBD3 (methyl-CpG binding domain protein 3): S85 down
- MCM4 (minichromosome maintenance complex component 4): S131 down
- MKI67 (marker of proliferation Ki-67): S1207 down
- MSL1 (MSL complex subunit 1): S126 down
- MTCL1 (microtubule crosslinking factor 1): S1730 down
- MVB12B (multivesicular body subunit 12B): S309 down
- NCOA2 (nuclear receptor coactivator 2): S771 down
- NDRG1 (N-myc downstream regulated 1): S330 down
- NELFE (negative elongation factor complex member E): S115 down
- NKAP (NFKB activating protein): S9 down
- NOLC1 (nucleolar and coiled-body phosphoprotein 1): S538 down
- NUMA1 (nuclear mitotic apparatus protein 1): S1840 down
- PCYT1A (phosphate cytidylyltransferase 1A, choline): S315 down
- PHLDB1 (pleckstrin homology like domain family B member 1): S324 down
- PITPNM3 (PITPNM family member 3): S928 down
- PJA1 (praja ring finger ubiquitin ligase 1): S70 down
- PML (PML nuclear body scaffold): S505 down
- PPIG (peptidylprolyl isomerase G): T358 down
- PPP1R11 (protein phosphatase 1 regulatory inhibitor subunit 11): S77 down
- PPP1R12A (protein phosphatase 1 regulatory subunit 12A): S507 down
- PPP6R2 (protein phosphatase 6 regulatory subunit 2): S771 down
- PRDX2 (peroxiredoxin 2): S112 down
- PRP4K (pre-mRNA processing factor kinase PRP4K): Y849 down
- RAP1GAP (RAP1 GTPase activating protein): S484 down
- RBBP5 (RB binding protein 5, histone lysine methyltransferase complex subunit): S497 down
- RBMX (RNA binding motif protein X-linked): S284 down
- RPS6KA3 (ribosomal protein S6 kinase A3): S715 down
- RSF1 (remodeling and spacing factor 1): S570 down
- SHROOM2 (shroom family member 2): S974 down
- SMARCA4 (SWI/SNF related BAF chromatin remodeling complex subunit ATPase 4): S1417 down
- SNX17 (sorting nexin 17): S440 down
- SRRM1 (serine and arginine repetitive matrix 1): S450 down
- SRSF11 (serine and arginine rich splicing factor 11): S449 down
- TCOF1 (treacle ribosome biogenesis factor 1): S1378 down
- TDRP (testis development related protein): S173 down
- TOP2B (DNA topoisomerase II beta): S1581 down
- UBAP2L (ubiquitin associated protein 2 like): S609 down
- ULK1 (unc-51 like autophagy activating kinase 1): S556 down
- UNC13D (unc-13 homolog D): S150 down
- VASP (vasodilator stimulated phosphoprotein): S239 down
- ZC3H18 (zinc finger CCCH-type containing 18): S487 down
- ZNF622 (zinc finger protein 622): S143 down

Proteins with sites that go both ways (5):
- LARP1 (La ribonucleoprotein 1, translational regulator): T785 up; S143 down; S774 up; S517 down; S548 down
- SRRM2 (serine/arginine repetitive matrix 2): S1404 up; T2409 up; S924 down; S876 up
- ACIN1 (apoptotic chromatin condensation inducer 1): S838 up; S561 down
- ABI1 (abl interactor 1): S323 up; S225 down
- PLEC (plectin): S4396 up; S21 down
